# Hydralazine-280 mg/kg in Water-Rat-Liver-0.25d

Organism: Rattus norvegicus
Source: Enrichr library DrugMatrix
Set type: genes differentially expressed in rat or human cells and tissues after a compound
Resource: https://ntp.niehs.nih.gov/drugmatrix/

Up-regulated or higher (309):
Gnmt, Fmo5, Tagln2, CES5, Clpx, Cltc, Fabp1, Cdc50a, Sephs2, Psmd3, Minpp1, Apoa2, Hadhb, Nr1h4, Pitpnb, Agt, Acadvl, Eif4e2, Rps20, Ppif, Cmbl, Eef2, Calm2, Taldo1, Ube2g2,
Smad5, Ssr2, Emc3, Snrpb, UGT1A6, Selenop, Tm4sf4, Auh, Rnasek, Icam1, HIAT1, Atad3a, Bri3, Acox1, Miga2, Ppa1, Apoa1, Cdv3l1, Fmo3, Tgoln2, Ppp2ca, Bsg, Rbm3, Vkorc1, Atp1b1,
Ibsp, Pnrc1, Pcsk6, Arl2bp, Atp5f1a, Acadm, Retreg1, Atg12, Sds, Slc3a2, Ttc1, Tnfaip1, Tacr1, Rnf8, Slc25a33, Cyp2f4, Rdh16, Slc38a2, Rnf10, F10, Tp53i13, Inhbe, Mdh1, Cfl1, Igfbp2,
Pold4, Rpl12, Dmgdh, Crat, Cert1, As3mt, RGD1561181, Phb2, Txnip, Smim14, F5, Banf1, Psma6, Dync1i2, Cdo1, Cpt1a, Clp1, Shfl, Sumo3, Rnps1, Polg2, Hspa5, Glod5, Wbp2, Mrps31,
Sdhd, Tmed9, Mdh2, Psma2, Acta2, Hsd17b6, Atp2b1, Zfp354a, Mtus1, Aldh3a2, Acox2, Nupr1, Serpina3n, Hspe1, G6pc1, Slc25a25, Pnpla2, Serpina3m, Hmox1, Uqcrc2, Nlgn2, Vtn, Cyb5a, A2m, Canx,
Prodh1, Tmed7, Cox5a, Hmgn1, Etf1, Rraga, Herpud1, Pxmp4, Slc37a4, Chst10, Pdk1, Rpl32, Rab5if, Mrpl43, Chpt1, Rpl6, Eif4a1, Cyp3a18, Fasn, Chd1l, Abcb11, Rps6, Aspg, Rcl1, Zfhx4,
Chkb, Dexi, C5l1, Cdkn1a, Nptxr, Nr1i2, Dnaja2, Mapk6, Gckr, Arf4, Tpt1, Rpsa, Slc16a1, Mfsd2a, Jagn1, Itpa, Hadh, Rpl10, Nudt4, Map3k12, Azgp1, Serpind1, Hrg, Tfrc, Rbm39,
Pdlim1, Afg3l2, Slc38a4, Tmem14c, Zeb1, Uqcrh, Mgat2, Cisd1, Uox, Adora3, Atp5f1d, Ndufs7, C1qbp, Ggh, Lrrfip1, Khk, Arf5, Mknk1, Myo1b, Vmp1, RGD1563521, Degs1, Mrps35, Pum3, Sec23b,
Ttn, Ctsl, Sult1a1, Ahcy, Rps15, Pex11a, Hnrnpk, Slc25a3, Sar1b, Fetub, Irak1, Btg2, Mpnd, Rad23b, Nrbp2, Vdac3, Rps19, Srsf11, Rab17, Ppp3r1, Wdr12, Gda, Fbp1, Pfkfb1, Insig2,
Timm23, Eif5, G0s2, Msrb1, Tmed2, Eif4g2, Ndufa3, Pah, Ube2b, Il6r, Hp, Rbpms, Fth1, Chrnb3, Dstn, Mif, Aadat, Pgk1, Stat3, Rpl10a, Pemt, Pttg1ip, Ndufa5, Plpbp, Grpel1,
Vps51, Tor3a, Ece1, Atp5mf, Cycs, Ldhal1, Popdc2, Mag, Pgam1, Ldha, Fgf9, Rps3a, Atp5mc1, Ugt2b15, Rps11, Copa, Proc, Ptcd3, Dohh, Shmt2, Timm10, Guk1, Ppp1r3c, Rbm8a, Ifngr1,
Stard7, Ethe1, Mtch2, Ptpa, Tprg1l, Mat1a, Cmpk1, Pon2, Maml3, Mrfap1, Ftcd, Ppcs, Marchf6, Hmga2, Pecr, Dpyd, Slc27a2, Cyp2c22, Tat, Nedd4l, Sert1, Mtmr7, Immt, Uba2, Psma1,
Entpd4, Fbxw5, Ddx1, Os9, Tatdn2, Atp5mc3, Pigu, Mlycd, Dlat

Down-regulated or lower (291):
Abcc2, Acaa1b, Acly, Acp2, Acss2, Adh1c, Adh4, Adipor2, Adra2b, Adtrp, Aif1, Ak3, Akr7a3, Alad, Alb, Aldh6a1, Amacr, Amfr, Ammecr1l, Anapc11, Ang, Ankrd46, Aox1, Apcs, Apoa5,
Apoc1, Apoe, Arap1, Arhgef19, Asgr1, Asic3, Atp6v0b, Baat, Bet1, Bkgd, C13h1orf115, C1s, C4bpb, C9, Ca3, Ca5a, Carhsp1, Cavin3, Cbr4, Ccl6, Ccs, Cd302, Cd74, Cdc42, Cdh1,
Cdip1, Ces1c, Cfi, Cideb, Cldn3, Cnn3, Comt, Cope, Cops4, Copz1, Cp, Cpb2, Cpn1, Cpq, Crym, Csad, Cth, Cxcl1, Cxcl12, Cyp1a2, Cyp2a2, Cyp2c11, Cyp2e1, Cyp3a23-3a1, Cyp4f6,
Cyp51, Cyp7a1, Dab2ip, Dcxr, Ddc, Depp1, Dgat2, Dhrs1, Dhrs3, Dhtkd1, Dio1, Dram2, Dynll1, Ebp, Echs1, Eci3, Eef1b2, Egfr, Ei24, Enpp2, Enpp3, Ephx1, Erlin1, Esd, Exosc4,
Fabp7, Fads1, Fads2, Fah, Fcgrt, Fcna, Fdft1, Fgb, Fmo1, Galnt11, Gbe1, Gch1, Gclm, Glul, Glyatl2, Gnpnat1, Grhpr, Gsap, Gsta2, Gsta3, Gstp1, Gstt3, Gucy1b2, Hacd2, Hacl1,
Hao2, Helz2, Hexa, Hmgcs1, Hnrnpm, Hsd17b2, HSD3B, Hsd3b7, Hspa8, Hspb3, Idi1, Inmt, Itih3, Itih4, Ivd, Kat2b, Katnbl1, Kcna2, Klkb1, Kmo, Lamtor2, Lcat, Lgals8, Lipc, LOC100910973,
LOC120101643, LOC685548, Lrp1, Lypla1, Manba, Map2k5, Mbl1, Mcee, Mgat4b, Mgmt, Mgst1, Mpc1, Mrpl14, Mrpl28, Msmo1, Mtarc2, Mvd, Mvk, Naxe, Ndufb7, Ndufb8, Nfe2l2, Nit1, Nit2, Nr0b2,
Nr1h3, Nrep, Nsdhl, Nudt16l1, Orm1, Osgin1, Otc, Papss2, Pccb, Pck1, Pdia3, Peli1, Pgap6, Pgrmc1, Pigr, Plg, Plpp3, Pmvk, Pc, Pon1, Ppdpf, Ppp1ca, Prdx1, Prkd3, Prodh2,
Psmb10, Psmb3, Psmb4, Psmb9, Psme2, Psmg1, Ptgr1, Pts, Pxmp2, Pyroxd2, Rab29, Rai14, Ran, Rarres2, Rbis, Rcbtb2, Rfc1, RGD1309362, RGD1565157, Rida, Rnaset2, Rnf19a, Rnls, Rpl35a, Rpl39,
Rps17, Rps8, RT1-Da, Sc5d, Sdc2, Sdf2l1, Selenof, Serpina10, Serpina3c, Slc10a1, Slc19a2, Slc22a1, Slc22a18, Slc22a7, Slc25a30, Slc38a3, Slc40a1, Slco2b1, Smpd1, Snrnp25, Sod1, Sparc, Spp2, St3gal6, Stac3,
Stat2, Stbd1, Stmp1, SULT1C1, Sult1e1, Sult2a1, Swi5, Tbca, Tcea3, Tcp1, Tgm2, Thada, Tmbim6, Tmem150a, Tmem176a, Tmem205, Tmem218, Tmem256, Tmem50a, Tmem53, Tram1, Trap1, Trappc6a, Tsku, Tst,
Tubb4b, Tyrobp, Ube2l6, Ubqln1, Ugdh, Ugp2, Upb1, Use1, Usp3, Vegfa, Washc3, Wfdc2, Yipf1, Zfand6, Zfp36l1, Znrf1
